Gene list: LJP005 HA1E 24H-AZD-6482-1.11
Species: Homo sapiens
Database: Enrichr library LINCS L1000 Chem Pert
Set type: genes differentially expressed after treatment with a drug or compound
Resource: https://clue.io/

Up-regulated or higher (44):
TM4SF1, CEACAM6, EDN1, EIF1AY, BEX3, TFPI2, EFEMP1, CIAO3, UBE3C, GNG11, STOM, IGFBP2, CDC42EP3, TCN1, GNAS, TM4SF20, KRT7, PXDN, IFI6, DEPTOR, CD55, SYNE2, LGR5, TSPYL5, TNFRSF11B,
SVIL, ELK3, DMBT1, CEACAM5, FLRT2, MEGF9, IRS1, IFITM2, DDX3Y, CD24, MYO5C, AMIGO2, IFIT1, PLAAT3, OLFM4, LACTB2, AKR1C3, PLAC8, CYTL1

Down-regulated or lower (36):
ABHD3, RFC5, RCAN1, EGLN3, LYZ, COL3A1, NLGN4X, CA1, KAZN, TUBB2A, CA2, GPM6B, MSX1, CLU, TNFAIP6, XIST, TMEM45A, CXCL10, FRZB, CXCL14, CRIP1, CA12, GRIA2, HLA-DRB1, FGFR2,
RAP1GAP, LAMP5, MMP12, GPNMB, NTRK2, HOMER2, LRP8, IL1R2, DDIT4, RRBP1, NES
